bromperidol-1723
Homo sapiens, Harmonizome dataset CMAP Signatures of Differentially Expressed Genes for Small Molecules

Set type: small molecule perturbation
Association: gene-small molecule associations by differential expression of gene following small molecule perturbation
Measurement: gene expression by microarray

Increased expression (99):
- ABCF2 (ATP binding cassette subfamily F member 2)
- ADAM15 (ADAM metallopeptidase domain 15)
- AKAP7 (A-kinase anchoring protein 7)
- AMBRA1 (autophagy and beclin 1 regulator 1)
- ANKRD40 (ankyrin repeat domain 40)
- APP (amyloid beta precursor protein)
- ARHGEF38 (Rho guanine nucleotide exchange factor 38)
- AZGP1 (alpha-2-glycoprotein 1, zinc-binding)
- B4GALT1 (beta-1,4-galactosyltransferase 1)
- BCL2L14 (BCL2 like 14)
- BMAL1 (basic helix-loop-helix ARNT like 1)
- C2CD2L (C2CD2 like)
- CACNB3 (calcium voltage-gated channel auxiliary subunit beta 3)
- CACNG4 (calcium voltage-gated channel auxiliary subunit gamma 4)
- CD180 (CD180 molecule)
- CDK2AP1 (cyclin dependent kinase 2 associated protein 1)
- CEND1 (cell cycle exit and neuronal differentiation 1)
- CHPF2 (chondroitin polymerizing factor 2)
- CHRNA3 (cholinergic receptor nicotinic alpha 3 subunit)
- CSF2RA (colony stimulating factor 2 receptor subunit alpha)
- CYP2A6 (cytochrome P450 family 2 subfamily A member 6)
- DECR2 (2,4-dienoyl-CoA reductase 2)
- DUSP13B (dual specificity phosphatase 13B)
- EFR3B (EFR3 homolog B)
- ELF4 (E74 like ETS transcription factor 4)
- FAHD2A (fumarylacetoacetate hydrolase domain containing 2A)
- FAM3A (FAM3 metabolism regulating signaling molecule A)
- FANCF (FA complementation group F)
- FLRT1 (fibronectin leucine rich transmembrane protein 1)
- FN1 (fibronectin 1)
- GJD2 (gap junction protein delta 2)
- GLTP (glycolipid transfer protein)
- GP2 (glycoprotein 2)
- H6PD (hexose-6-phosphate dehydrogenase/glucose 1-dehydrogenase)
- HDAC5 (histone deacetylase 5)
- HNF1B (HNF1 homeobox B)
- HNRNPUL1 (heterogeneous nuclear ribonucleoprotein U like 1)
- HTATIP2 (HIV-1 Tat interactive protein 2)
- IFI35 (interferon induced protein 35)
- IFITM3 (interferon induced transmembrane protein 3)
- JRK (Jrk helix-turn-helix protein)
- KLHL18 (kelch like family member 18)
- LIMK2 (LIM domain kinase 2)
- MAPKBP1 (mitogen-activated protein kinase binding protein 1)
- MED18 (mediator complex subunit 18)
- METRN (meteorin, glial cell differentiation regulator)
- METTL13 (methyltransferase 13, eEF1A N-terminus and K55)
- MGRN1 (mahogunin ring finger 1)
- MLH3 (mutL homolog 3)
- MSH3 (mutS homolog 3)
- MST1 (macrophage stimulating 1)
- MXRA8 (matrix remodeling associated 8)
- MYT1 (myelin transcription factor 1)
- NBR2 (neighbor of BRCA1 lncRNA 2)
- NOC4L (nucleolar complex associated 4 homolog)
- PAFAH1B3 (platelet activating factor acetylhydrolase 1b catalytic subunit 3)
- PAPOLG (poly(A) polymerase gamma)
- PAQR3 (progestin and adipoQ receptor family member 3)
- PARD3 (par-3 family cell polarity regulator)
- PATZ1 (POZ/BTB and AT hook containing zinc finger 1)
- PCOLCE2 (procollagen C-endopeptidase enhancer 2)
- PIP4K2B (phosphatidylinositol-5-phosphate 4-kinase type 2 beta)
- PPIL2 (peptidylprolyl isomerase like 2)
- RBM19 (RNA binding motif protein 19)
- RDH14 (retinol dehydrogenase 14)
- RETREG1 (reticulophagy regulator 1)
- RNF41 (ring finger protein 41)
- RRN3P1 (RRN3 pseudogene 1)
- SCAF4 (SR-related CTD associated factor 4)
- SCARB2 (scavenger receptor class B member 2)
- SCN1B (sodium voltage-gated channel beta subunit 1)
- SERBP1 (SERPINE1 mRNA binding protein 1)
- SIRT3 (sirtuin 3)
- SLC5A5 (solute carrier family 5 member 5)
- SLC9A1 (solute carrier family 9 member A1)
- SOD3 (superoxide dismutase 3)
- SRD5A1 (steroid 5 alpha-reductase 1)
- SYNGR1 (synaptogyrin 1)
- TCTN1 (tectonic family member 1)
- TEX261 (testis expressed 261)
- TFCP2L1 (transcription factor CP2 like 1)
- TMED1 (transmembrane p24 trafficking protein 1)
- TNFRSF21 (TNF receptor superfamily member 21)
- TPRA1 (transmembrane protein adipocyte associated 1)
- TSFM (Ts translation elongation factor, mitochondrial)
- TTC23 (tetratricopeptide repeat domain 23)
- TTC3 (tetratricopeptide repeat domain 3)
- TUBD1 (tubulin delta 1)
- TYR (tyrosinase)
- U2AF2 (U2 small nuclear RNA auxiliary factor 2)
- USP34 (ubiquitin specific peptidase 34)
- VAPB (VAMP associated protein B and C)
- WASF1 (WASP family member 1)
- ZMAT5 (zinc finger matrin-type 5)
- ZMYND8 (zinc finger MYND-type containing 8)
- ZNF142 (zinc finger protein 142)
- ZNF280D (zinc finger protein 280D)
- ZNF408 (zinc finger protein 408)
- ZNF783 (zinc finger protein 783)

Decreased expression (99):
P2RX5, KIFC1, ASH1L, MISP, MNS1, LRIG2, B3GNT2, ATG2A, WNT10B, HLA-DRB1, MRPS15, ZNF140, PRR14L, NPIPB15, ANAPC2, PIP5K1C, WDR76, SYT13, STARD8, CLCN6, SARS2, INTS9, VGF, DDX10, GPRC5C,
TNFSF9, GALNT6, SPACA9, LIMD2, TCTN2, DMBT1, IGLL3P, WT1-AS, URM1, ACIN1, MED9, NOC2L, POLD4, CD82, CTNNBL1, RFX7, LSP1, MBIP, PIK3C2B, RNF11, AAAS, YY2, ZDHHC11, MPHOSPH8, NEAT1,
PHKG2, SEMA4A, SLC39A1, TUBB3, MGAM, TSPYL2, SH3GL1, EGR3, APH1B, CAPN1, BST1, NT5E, PISD, BEGAIN, RABEPK, KIF20B, MAP4K3, PDSS2, ETV6, MINDY3, TMEM243, ALDH18A1, ACSL5, HIRA, DBF4B,
PAF1, PHLDA2, DNAJC7, UGGT1, C1GALT1, MBTD1, NUBP2, ADTRP, SPON2, MAFB, PANX1, H2BC12L, BIN2, GATAD2A, SUV39H1, RHPN1-AS1, ZFP30, SNX6, HMOX2, ISG15, NHLRC2, ZNF212, STAG3, GPR183
